Organism: Homo sapiens
Source: Harmonizome dataset LINCS L1000 CMAP Chemical Perturbation Consensus Signatures
Set type: small molecule perturbation
Association: gene-small molecule associations by differential expression of gene following small molecule perturbation
Measurement: gene expression by L1000 assay

Increased expression (112):
- TARBP1 (tRNA guanosine 2 -O-methyltransferase TARBP1)
- SCD (stearoyl-CoA desaturase)
- IFNAR1 (interferon alpha and beta receptor subunit 1)
- RAPSN (receptor associated protein of the synapse)
- ALDOC (aldolase, fructose-bisphosphate C)
- INSIG1 (insulin induced gene 1)
- ACAT2 (acetyl-CoA acetyltransferase 2)
- NSDHL (NAD(P) dependent 3-beta-hydroxysteroid dehydrogenase NSDHL)
- LSS (lanosterol synthase)
- MSMO1 (methylsterol monooxygenase 1)
- DHCR7 (7-dehydrocholesterol reductase)
- SLC7A2 (solute carrier family 7 member 2)
- FDPS (farnesyl diphosphate synthase)
- MATN3 (matrilin 3)
- GLI2 (GLI family zinc finger 2)
- GLB1 (galactosidase beta 1)
- ZNF675 (zinc finger protein 675)
- ADAMTS3 (ADAM metallopeptidase with thrombospondin type 1 motif 3)
- ZNF814 (zinc finger protein 814)
- ERG28 (ergosterol biosynthesis 28 homolog)
- ZMYM6 (zinc finger MYM-type containing 6)
- SQLE (squalene epoxidase)
- DHCR24 (24-dehydrocholesterol reductase)
- FADS1 (fatty acid desaturase 1)
- FASTKD5 (FASTK mitochondrial RNA regulator 5)
- PELO (pelota mRNA surveillance and ribosome rescue factor)
- ETS1 (ETS proto-oncogene 1, transcription factor)
- CYP11A1 (cytochrome P450 family 11 subfamily A member 1)
- CUX2 (cut like homeobox 2)
- SOX11 (SRY-box transcription factor 11)
- TNFSF18 (TNF superfamily member 18)
- ZNF407 (zinc finger protein 407)
- ME1 (malic enzyme 1)
- MVD (mevalonate diphosphate decarboxylase)
- CYP51A1 (cytochrome P450 family 51 subfamily A member 1)
- SC5D (sterol-C5-desaturase)
- SNX29P2 (sorting nexin 29 pseudogene 2)
- CNKSR2 (connector enhancer of kinase suppressor of Ras 2)
- IL4R (interleukin 4 receptor)
- ABHD6 (abhydrolase domain containing 6, acylglycerol lipase)
- SPOCK3 (SPARC (osteonectin), cwcv and kazal like domains proteoglycan 3)
- SNX7 (sorting nexin 7)
- TMEM135 (transmembrane protein 135)
- IDI2-AS1 (IDI2 antisense RNA 1)
- HSD17B7 (hydroxysteroid 17-beta dehydrogenase 7)
- RDH11 (retinol dehydrogenase 11)
- SMCO4 (single-pass membrane protein with coiled-coil domains 4)
- TM7SF2 (transmembrane 7 superfamily member 2)
- PNPLA3 (patatin like domain 3, 1-acylglycerol-3-phosphate O-acyltransferase)
- NSG1 (neuronal vesicle trafficking associated 1)
- NLGN4Y (neuroligin 4 Y-linked)
- LDLR (low density lipoprotein receptor)
- CHEK1 (checkpoint kinase 1)
- IFNW1 (interferon omega 1)
- CDH9 (cadherin 9)
- MVK (mevalonate kinase)
- MCF2 (MCF.2 cell line derived transforming sequence)
- AFF2 (ALF transcription elongation factor 2)
- PCYT1B (phosphate cytidylyltransferase 1B, choline)
- CORO1A (coronin 1A)
- CALCA (calcitonin related polypeptide alpha)
- ELOVL5 (ELOVL fatty acid elongase 5)
- IDI1 (isopentenyl-diphosphate delta isomerase 1)
- IFT54 (intraflagellar transport 54)
- CYP11B1 (cytochrome P450 family 11 subfamily B member 1)
- IREB2 (iron responsive element binding protein 2)
- MTRF1L (mitochondrial translation release factor 1 like)
- GNRH1 (gonadotropin releasing hormone 1)
- KNL1 (kinetochore scaffold 1)
- OTUB2 (OTU deubiquitinase, ubiquitin aldehyde binding 2)
- DLG2 (discs large MAGUK scaffold protein 2)
- TRPV6 (transient receptor potential cation channel subfamily V member 6)
- SFRP5 (secreted frizzled related protein 5)
- FDFT1 (farnesyl-diphosphate farnesyltransferase 1)
- ELOVL4 (ELOVL fatty acid elongase 4)
- SLC35G2 (solute carrier family 35 member G2)
- HSD11B1 (hydroxysteroid 11-beta dehydrogenase 1)
- ZNF234 (zinc finger protein 234)
- CCDC102B (coiled-coil domain containing 102B)
- POU3F1 (POU class 3 homeobox 1)
- BCAT1 (branched chain amino acid transaminase 1)
- PSG6 (pregnancy specific beta-1-glycoprotein 6)
- MCF2L2 (MCF.2 cell line derived transforming sequence-like 2)
- SLC2A6 (solute carrier family 2 member 6)
- RAB28 (RAB28, member RAS oncogene family)
- HMGCS1 (3-hydroxy-3-methylglutaryl-CoA synthase 1)
- TAS2R10 (taste 2 receptor member 10)
- TCEA2 (transcription elongation factor A2)
- GM2A (ganglioside GM2 activator)
- CER1 (cerberus 1, DAN family BMP antagonist)
- PRORP (protein only RNase P catalytic subunit)
- HERC2P3 (HERC2 pseudogene 3)
- FAM135A (family with sequence similarity 135 member A)
- PAPOLB (poly(A) polymerase beta)
- TSPAN8 (tetraspanin 8)
- CD46 (CD46 molecule)
- ZNF80 (zinc finger protein 80)
- SRPRA (SRP receptor subunit alpha)
- MYCN (MYCN proto-oncogene, bHLH transcription factor)
- ABCB6 (ATP binding cassette subfamily B member 6 (LAN blood group))
- MREG (melanoregulin)
- PSG3 (pregnancy specific beta-1-glycoprotein 3)
- LIPG (lipase G, endothelial type)
- SLC18A2 (solute carrier family 18 member A2)
- MEOX2 (mesenchyme homeobox 2)
- ADRA1B (adrenoceptor alpha 1B)
- GLRA3 (glycine receptor alpha 3)
- SKP2 (S-phase kinase associated protein 2)
- MIA3 (MIA SH3 domain ER export factor 3)
- IFNA5 (interferon alpha 5)
- RET (ret proto-oncogene)
- ADCYAP1 (adenylate cyclase activating polypeptide 1)

Decreased expression (65):
P4HA2 BRCA1 MAGEB2 FANCC ASB8 GABRR2 SNW1 IK RBKS UTP18 RFC5 KDM3B NUP85 TATDN2 RBM28 DENND1A SFI1 DLX4 DDX21 ABCC8 HOXB7 FAF1 KCNA2 DHTKD1 MYO9A
NFKB2 SHTN1 PTPN3 RRAS2 MTFR1 CHD1 PAMR1 LYRM1 TLR2 STAT5B GDF5 AZF1 SHMT1 CNGA1 RBM23 ARHGAP5 VPS35 HJURP TK1 APOBEC3B WNT5A PRLR TSPAN9 GMPS GALC
DDX56 RBM26 CORO1C DPP8 ANP32E RANBP17 TMEM11 CISD1 DNAJC2 CEACAM4 CAPZA1 GREB1L ZNF384 TREH ZNF217

Set: BRD-K22610673
